Organism: Homo sapiens
Source: Harmonizome dataset NIBR DRUG-seq U2OS MoA Box Gene Expression Profiles
Set type: drug perturbation
Association: gene-drug perturbation associations by differential expression of gene following drug perturbation
Measurement: gene expression by RNA-seq

Increased expression (8):
- NNMT (nicotinamide N-methyltransferase)
- C11orf24 (chromosome 11 open reading frame 24)
- RPS27 (ribosomal protein S27)
- RPLP1 (ribosomal protein lateral stalk subunit P1)
- NDUFB11 (NADH:ubiquinone oxidoreductase subunit B11)
- SCAND1 (SCAN domain containing 1)
- CCDC85B (coiled-coil domain containing 85B)
- TUFM (Tu translation elongation factor, mitochondrial)

Decreased expression (4):
CPA4 CTSL SPARC AP3B1

Gene set: AE-67-DS75_1uM
Dose=1uM, (R)-N-cyclohexyl-3-((3,4-dichlorophenethyl)amino)-N-(2-((2-hydroxy-2-(3-oxo-3,4-dihydro-2H-benzo[b][1,4]oxazin-8-yl)ethyl)amino)ethyl)propanamide, SMYD2 gene inhibitor;SMYD2 inhibitor targeting SMYD2 (Novartis, 91757965)
Link: https://pubchem.ncbi.nlm.nih.gov/compound/91757965
